Organism: Homo sapiens
Source: Harmonizome dataset LINCS L1000 CMAP CRISPR Knockout Consensus Signatures
Set type: gene perturbation
Association: gene-gene associations by differential expression of gene A following perturbation of gene B
Measurement: gene expression by L1000 assay

Increased expression (250):
ADI1 TFPI2 CDK5R1 SIRT3 XIC CRABP1 XPO7 MX1 IKZF1 IFI27 SELENBP1 NEFH CX3CR1 IGFBP5 IFITM1 ISG15 EPHX2 PCP4 RCBTB2 LRRN3 MTUS1 GREB1 OPHN1 MFAP2 GOLGA8A
IKBKE GNG11 NID2 RB1 COL6A3 IFIT1 SRPX ATP1A2 MLPH COL6A2 MEIS2 RTN2 SEMA3C HERC6 PDZRN3 LGALS3BP MKNK2 COG2 LTB SCD5 OXA1L FLNC PKIA NEFM EEF1A2
PRAME PRDX2 TTC39A CDH1 PPP1R13B TBL1X ASNS NAV2 CPS1 PGGHG SCGB1D2 IL32 NDP CHGB TIMP1 BST2 CEACAM1 LUM CHKB LEF1 SCN3A DCT SERPINE2 OAS1 ETFB
STMN2 TNC PHLDA2 HEY1 IFI44L PEG10 MXRA8 LAMB1 AEBP1 OAZ1 TRIB3 TGFBI RGS10 PLAAT4 GULP1 PLCB4 TFF3 NKX2-1 VEGFA THSD7A PTGDS AMIGO2 SH2D2A PTHLH FSTL1
CA12 RPL10 PLIN2 SMYD3 INHBB WSB1 KLK3 OGN CD8A ZNF532 TFF1 SETBP1 NNAT AZGP1 CNTN1 ZNF423 SCUBE2 XAF1 SLC26A3 PYGM DDIT3 IGFBP2 IFI16 SCGB2A2 ABCA8
PACSIN3 MLLT3 PTGIS UBE3B ARMCX2 HSPA1A SRGN PMEL ASS1 DENND1B ANK2 LCP2 P2RX5 CGA FN1 ABCG2 CHRNA3 TMEM35A DCLK1 IPO13 FCMR SORD BCAS3 CXCL12 CD3E
ACOX2 STAT6 MMP2 ROBO1 ALOX5AP HEPH THBS2 HOMER2 IFITM2 KLK2 AKT3 FHOD3 TUBB2B SCGB2A1 ISL1 NRIP3 PLCG1 FKBP9 CEP15 TBX3 AK1 IGFBP6 PDLIM3 CDHR1 LPAR6
KDM7A COL1A2 L1CAM SLC25A6 SARS1 GABBR1 GNG4 DDX60 ENTREP1 GPC3 PLCXD1 NECAB3 RELN NCAM1 TBC1D9 MAOA IMMT ABCB1 SH3BGRL3 CYB5R2 DLK1 IL2RB GABRE PFDN4 MMP1
CD2 ZNF83 NBL1 SERPINF1 FMOD BSG CNTNAP2 IL2RG COL16A1 COL4A2 CTH DCHS1 MYBPC1 APOC1 PUDP MKNK1 IGSF3 MAOB UBE2E3 RSAD2 CASD1 NEK3 METTL17 HSPB7 OLFML3
FBLN1 NVL GZMB C2CD5 POLR2J RESF1 SSPN SH3TC1 PLEKHJ1 PCOLCE IFI44 CDH3 LSM5 MPZ KLRK1 ACP3 RHOC RIN2 MAP2K6 MGP WIPF1 HHIPL2 ESR1 IER2 CKMT2

Decreased expression (250):
MAP7 CHP1 CXADR CA2 NFKBIE CHMP4A ALCAM RRAGD PODXL ANXA4 CHI3L1 TCN1 FABP7 CRIP1 PROM1 SLC1A1 CCP110 S100P CLDN10 GPX3 FABP4 SCRG1 FZD6 FGFR3 TLCD3A
MSRA CRIP2 ENC1 PAK1 PLBD1 AQP3 LYPD1 ID4 REG1A SPINK2 AMDHD2 GLDC NACC2 CASP10 ADGRG2 SLC9D1 GALNT1 CLDN1 IQCK TGFA CCN2 GOLT1B ZMAT3 TENT5A CDH6
GPRC5B PAPSS1 FNDC3B ZNF165 ABHD4 CD9 TACSTD2 CDC50A QKI KLK6 YBX3 OSMR MMP7 TCEAL9 CDK2AP1 CRISP3 GPM6A FOXC1 FZD5 CEBPA SDC2 C5AR1 SLC31A2 CPVL CD59
XYLT1 GABRP EMX2 NPTXR S100A9 GMDS NCK1 ENPEP PIEZO1 GSN BAALC GRB7 ETS2 PTP4A1 TRAM1 PEA15 MNAT1 KCNJ15 COL9A3 RABGAP1L RPS6KA2 PITX3 RIPK2 IGLL1 AHR
SLC38A6 DEFB1 NPTN PIK3R1 GRHL2 CFAP20 RARRES1 EHD4 CENPU MAN1A1 KANK1 C21orf91 TESMIN KAZN SEPHS2 AGAP1 OGFRL1 PPL SELENOP KDELR3 LRRC1 MGAM PLPP3 SPATS2L PDIA5
EHF IL18 TOX3 HP MICB SNAPC1 CAST SORL1 BIRC3 H2BC9 LOC105375355 COMT DEF8 KRT7 ERG SELL GRIA2 UQCRH BMAL2 GNAS TPSAB1 SLC17A3 NPR3 TFEC MSMO1
CCL15 GSTA1 TPPP3 WWC1 ZNF267 SAP30 ENPP4 IFT122 SCARB2 GDE1 RAB11FIP1 ASPN B4GALT1 ALDH3A2 CCK GALNT14 ENOPH1 NUTF2 NPC2 KRT13 STON1 CASP2 COBL UPK1B RETREG1
CDR2L MPO TAP1 GUCY1B1 S100A8 CHST12 MELK FXYD6 GCNT1 TXN PPM1H LCN2 SYT17 CD163 RIT1 SMAD6 SPON1 VOPP1 SERPINB5 ALDH3A1 TRIP6 SPINT1 CETN2 BIK BSCL2
ACYP2 SULT1C2 PGAM1 GLUD2 MLF1 FPGS CEACAM8 MBD2 RBKS TSPYL4 NNT RTN3 TSPAN12 ZDHHC11 DAXX IFT27 COPS7A HECA DIPK1A RCN2 ERLIN1 PIP5K1B PDCD6 ATP6V0A4 MYO6
ALDOB DGKZ TCP11L1 ATF3 ACAT2 INAVA REEP5 CNR1 PCSK1N H1-2 MCOLN1 S100A12 EPHB3 SLC48A1 CD34 TMOD3 HS2ST1 PRR7 VNN1 TMEM47 PALM ACSL1 HOXB7 PLCB1 HTRA1

Set: STS
steroid sulfatase (microsomal), isozyme S. The protein encoded by this gene catalyzes the conversion of sulfated steroid precursors to estrogens during pregnancy. The encoded protein is found in the endoplasmic reticulum, where it acts as a homodimer. Mutations in this gene are known to cause X-linked ichthyosis (XLI). [provided by RefSeq, Jul 2008] (NCBI Entrez Gene Database, 412)
Link: https://ncbi.nlm.nih.gov/gene/412
